# Gene Thyroid Cell Lines GSE94464 1

Organism: Homo sapiens
Source: Enrichr library RNAseq Automatic GEO Signatures Human
Set type: genes differentially expressed between conditions of a GEO RNA-seq study

Up-regulated or higher (250):
ACADVL, ACKR1, ACTA2, ADAM10, ADAMTS15, ADGRG2, ADRA2C, AIF1L, ALDH3A1, ALK, ALOX5, ANKRD20A5P, APOE, ARHGAP20, ARHGAP44, ARK2C, ASIC2, ASS1, ATOSA, ATP10A, BBC3, BEAN1, BEND5, BGN, BP-21264C1.1,
BRINP1, BTG2, C16orf89, C1QL1, C2orf72, CACNA1D, CACNB2, CAMK2B, CAPS, CARF, CARNS1, CASTOR3P, CBLN1, CD4, CDH1, CDH16, CDH6, CELF2, CERS1, CGREF1, CHDH, CIMAP3, CISH, CLEC3B, CNTN4,
CNTN6, COL14A1, COL9A2, CRACDL, CRTAC1, CYP26B1, CYP4F35P, DAAM2, DBP, DEPTOR, DGKI, DMRT3, DNAI3, DNAI7, DOK7, DRAXIN, EDA2R, EFNB3, ENO3, ENTREP1, FAAH, FAM149A, FAXDC2, FCGBP, FEM1AP2,
FLVCR2, FMOD, FNDC1, FOXA1, FOXE1, FRY, GDF1, GFRA1, GFRA2, GPC4, GPC5, GPR27, GRAMD2B, GRIA4, GRID1, GRIK2, GSG1L, GSTM1, GUCY1A2, HBP1, HES2, HHAT, HIF1A, HLA-DOA, HLA-DQB1,
HLA-DRA, HMCN1, HOGA1, HUNK, ID4, IGFBP2, IL18, INHBB, INPP5D, INSYN1, ISM2, ITGBL1, JCHAIN, KALRN, KCND2, KCNH3, KCNH7, KCNJ12, KCNJ16, KCNK13, KLHL30, LDLRAD4, LHFPL1, LIPC, LMO3,
LOXL1, LRP3, LRRC32, LRRTM4, LYNX1, LYST, MAF, MAFB, MAP3K12, MDM2, MGAT3, MIR1915HG, MS4A7, MST1, MUC1, MYO3A, MYO5B, NDST3, NEBL, NEURL1B, NFE2, NKAIN4, NPNT, NPR3, NPY2R,
NRXN3, NYNRIN, OBSCN, OLFML2B, P2RX7, PALM, PBX1, PDE1A, PDE5A, PDE6B, PDK4, PGBD5, PIDD1, PITPNM3, PLCD3, PLPPR3, PLXDC2, PLXNB1, PNMA8A, POSTN, PPP1R14C, PPP1R1A, PPP2R2B, PSD2, PTCHD4,
PTPRQ, RALGDS, RASAL1, RCOR3, REEP1, RELN, RGL3, RHOB, RIMBP2, RIPPLY3, RORC, RP11-564P9.1, RP11-611O2.3, RP11-885L14.1, RP11-949J7.8, RYR1, SCN4B, SCN9A, SELENBP1, SELENOP, SELENOW, SEMA3B, SEMA3F, SEMA4A, SESN1,
SKIDA1, SLC16A8, SLC44A4, SLC4A11, SLIT3, SNAI1, SNTA1, SOWAHA, SOWAHB, SOX6, SPAG17, SPATA18, SPOCK2, SSBP2, SSPOP, ST3GAL5, ST8SIA1, SULF2, SULT1C2, SYTL1, THSD1, TLR5, TMEM130, TMEM37, TMEM61,
TMT1A, TNFRSF10C, TNNC1, TNS4, TNXB, TP53INP1, TRMT9B, TSHZ2, TSPAN1, TSPAN11, TTC9, TTLL3, TUB, UNC5C, VANGL2, VCAM1, VSTM4, VWCE, WBP1, WFDC2, XPR1, YWHAEP7, ZBTB7C, ZNF280B, ZNF467

Down-regulated or lower (250):
ABCE1, AC009133.22, ACD, ADAMTS16, ADAMTS6, ADM, AHSA1, AK2, AL513523.1, AL513523.2, ALDH1A3, ALG3, ALYREF, ANKRD27, ARL2-SNX15, ATIC, ATP13A3, ATP1B3, ATR, BCAT1, BCCIP, BNC1, BOP1, BRD4, CCDC85B,
CCDC86, CCL3, CCNK, CDC42EP2, CDCA4, CFAP20, CGAS, CH17-13I23.3, CHCHD7, CHN1, CHST11, CLEC18A, CMC2, CMIP, COA7, CORO1C, CTPS1, CTU2, CYCS, DCTPP1, DDHD1, DDX21, DHX36, DHX38, DKC1,
DNMBP, DNMT1, DOCK10, DPP9, DYNC1LI1, E2F4, E2F7, EAF2, EBNA1BP2, EEF1E1, EFHD2, EHD4, EIF2S1, EIF3CL, EIF4EBP1, EIF5A2, ELF4, ELL, ELOA, ELOC, EMC8, ERAP2, ERRFI1, EXOSC4, FARSB,
FBXO45, FOSL1, FOXD1, FRMD4A, FRMD6, FUNDC2, GAR1, GARS1, GART, GATAD2A, GEM, GLRX5, GMIP, GMPS, GNL2, GNPNAT1, GRAMD1B, GRAP2, GRPEL1, GSTO1, GSTT1, GTF2H2C_2, HDAC9, HERPUD1, HMGA1,
HOXB7, IL31RA, IRAK1, ITGA6, ITPRIP, JMJD6, KARS1, KATNB1, KPNA4, LIMS1, LINC02693, LSG1, LSM10, LSM6, LTBP1, LYAR, LYPLA1, MAGOH, MAP2K1, MBNL1, MCTS1, MFSD12, MIER2, MME, MOCOS,
MPHOSPH6, MRPL13, MRPL15, MRPL3, MRPL47, MRPL52, MRPS15, MRTO4, MTFP1, MTMR1, MYO9B, NAA10, NAA15, NDUFB9, NEDD8-MDP1, NFKBIB, NHSL1, NIBAN1, NIP7, NLRC5, NME1, NOC2L, NOC3L, NOP58, NPAS2,
NPM3, NR2F2, NT5C3A, NUDC, NUP93, OGFOD1, OSGIN2, PAPOLA, PDCD10, PES1, PFN2, PHF5A, PIEZO1, PIN4, PITPNB, POLR1E, POLR2C, POPDC3, PPIF, PPP1CC, PRDX1, PRELID1, PRMT5, PROZ, PRPF19,
PSMA3, PSMD11, PSMD2, PSMD7, PSME2, PUM3, RBM42, RDH11, RFC4, RIPK2, RNF126, RNF168, RRP12, RRP7A, RUVBL1, SDHB, SERPIND1, SH3PXD2B, SLC1A5, SLC52A2, SLC7A5P1, SLC9A1, SLIRP, SMAP2, SMN2,
SMTN, SNRNP40, SPSB1, SRM, SRPX, SSBP3, SSH1, SSR3, SSU72, ST3GAL1, STC2, TAF13, TAP2, TBXA2R, TEKTIP1, TFRC, TIMMDC1, TIPARP, TMEM38B, TMEM50A, TMEM70, TOMM5, TPM4, TTC4, TUBB6,
TXNRD1, UAP1, UBE2E1, UBE2FP1, UFD1, UHRF1, UROD, USB1, USP41P, UTP14A, UTP4, UTP6, VEPH1, VRK1, WDR12, WDR3, WDR53, XRCC3, YARS1, YEATS2, ZBTB38, ZC3H15, ZNF593, ZNF697, ZNG1C

Study: GSE94464
